DNMT3B KO human GSE3699 sample 2852
Homo sapiens, Enrichr library Gene Perturbations from GEO

Study: GSE3699
Set type: genes differentially expressed after knockdown, knockout, mutation or overexpression of the named gene
Resource: http://www.ncbi.nlm.nih.gov/geo/

Up-regulated or higher (388):
FOXA1, C4B, KIF16B, SEC61G, DYNLT1, ERMN, RBM14, ST8SIA3, SMG7, NR2E1, RASL11B, FH, FAM156A, FITM2, ALDH3B2, LASP1, FGFBP1, HSPB1, KDELR1, SLC38A5, AKR1B1, LMAN2, LOC644838, C8A, ATL3,
FTMT, CLUH, DHH, FOXD1, CCDC63, POLR1F, H1-2, ZMYM6, APTX, REPIN1, CATSPERB, CCDC14, UQCRQ, GALNS, FST, ZNRF2, STIL, NSDHL, CSKMT, RAP2A, THAP10, KPTN, PSME3, MT1H, PTS,
ISM1, COL3A1, GTF2A1, GTF3C6, TUBB3, SCG2, DAB2IP, MAPKAPK2, ALDH1A1, PSMC6, RGS19, NDUFC1, DDX31, MYOF, MBTPS1, GJA1, PLEKHG2, MRPL18, NDUFS6, CHN1, TGFBR2, ZNF296, ATP6V1F, PABIR1, SCNM1,
CTRC, DORIP1, FZD3, ARRDC2, HSPA8, HSP90B1, TICAM1, VASH2, LINC00968, MPEG1, TMEM143, TIMM10B, SLC18A3, SECISBP2, HMGN2, NTSR1, GDNF, MOB4, XAF1, FGG, C2orf68, HSPA1L, PLPP1, RARA, B9D2,
IGLV4-3, TNFRSF10A, DSCC1, GYS1, EMP1, TSSK6, COX6B1, ARMH4, SEMA3F, FEZ1, H2BC4, LOC100505984, NPTX1, TGFA, ODC1, NES, NDUFB3, IL1R1, SLC35B1, ILRUN, ACTN2, OSTM1, CSF2RB, FBXO6, COX7A2,
ZNF20, CYP2J2, LYSMD3, ABCD3, PCED1A, ZNF552, PDCD5, RADX, WARS1, TRA2B, NCOA1, LILRA2, DPM2, METTL9, APOA2, FTH1, AMZ2, LOC79160, DCAF1, SPRY4, STRN4, FUT3, TUBA1B, ZNF512B, SAP18,
COXFA4, SPINT2, TSHR, APOC2, PURA, MED17, MRGPRF, FMN2, RNF213, PLOD3, AGRN, ANXA10, ALPP, S100A2, TIMM21, DYNLL1, CLRN3, DUSP2, SBDSP1, LAMB3, PREB, MAP3K19, HRH3, CHST7, CENPV,
MAGEA6, RMI1, MAN2A2, RPS8, MIR4500HG, SNAPC5, ST14, TMEM208, CRP, MGRN1, DPPA2, GDF5, CA9, NUTF2, TULP2, BCL7C, KCTD15, OTX2, ATP6V1E1, SAP30, PLK2, LYL1, TCIRG1, FOS, MT1G,
PPIH, UFSP1, ACSL1, SELP, ZNF436, RRS1, LPAR6, ZCCHC9, TUBA3E, EXO5, EMC4, FERMT3, CRPPA-AS1, CTSH, HS3ST4, PCOLCE2, ROMO1, RBM48, NET1, PFDN4, TUBA1A, COX8A, UBE2C, UBE2E1, IGLV@,
HARS2, TUBG2, MEI1, CLDN23, LOC574538, FABP3, MAP1A, MT1M, MAGEA10, SLC7A6OS, SOCS2, BMP2, CHAF1B, MAGEA3, CDKN2AIP, RANBP3, SLC25A13, LOC283070, C20orf203, MCTS1, SYTL4, LRP5L, LOX, RPL23AP32, MRPS18C,
NKAIN1, SDHB, SMG9, SGK1, RHOJ, ARNT2, MINAR1, SETDB2, ADGRE3, TUBA3D, RPL15, KLF4, ITPKB, GK-AS1, MT1X, PDC, EZH2, MRPS23, SACM1L, EPHA2, DPPA3, AKR1C4, CATSPERD, TANC1, MT2A,
KLHL1, CRABP2, LOC100507195, MARCHF2, ULBP2, KRT16, GATA2, L3MBTL2, TEK, PITPNM3, DNMT3A, LRP11, ZNF235, DPM3, PTBP1, NIBAN1, CD1D, CXCL6, CHML, TMT1A, COLEC11, SIX2, CDC20, AMOTL2, LRIF1,
MRPL11, TLR9, AMT, C19orf53, RAMP2, GULP1, FLOT1, BOLL, RHOH, RASL12, MT1B, FASLG, SUSD4, FAIM2, GSTM3, LOC102724053, HPR, COX7B, LINC01126, SQLE, CRYBA4, TAP1, RPL14, IFRD1, SEC61B,
FOXL2, CFHR3, SNHG9, SPP1, SLC16A14, RENBP, LSM3, JCHAIN, KRTCAP2, POLB, BRAP, RBBP8, SGO2, FGFBP2, FLRT3, AKAP12, HDGF, BTBD2, DUSP4, SPANXC, CYP4A22, AMBP, RER1, CHUK, ZNG1C,
NLRX1, XBP1, C9orf57, LZIC, EVA1B, TMEM132A, FDXR, CCDC121, NIPAL3, TMEM11, GNG11, ARG2, RHBDF1, CTU1, AKR1C3, VMA12, KCNG4, ERRFI1, WDR5B, ZNF438, SERPIND1, DDX3Y, KRT19, TCEAL3, USP5,
RRM2, BUB3, TUBA4B, LRIG1, DCT, ANXA3, OSBPL7, CSN3, ING1, RTN4RL1, BOLA3, FLNC, TMEM248

Down-regulated or lower (212):
ABCC3, ABCG5, ACADM, ADAMTSL1, AGA, ALB, ALDH1L2, AMOT, ANXA5, AP1S2, APH1A, AREG, ASB9, ASNSD1, ATP6AP1L, ATP8B1, BFAR, BMP8B, BTG1, BUB1, CANX, CCL2, CCL8, CCNG2, CD300C,
CDC42, CDH6, CDKN2B, CES4A, CIART, CIBAR1, CIRSR, CLCN4, COMMD6, CORIN, CRYZL1, CSTA, CTNNAL1, CXCL3, CYP24A1, CYP27B1, CYP3A4, DALRD3, DAPP1, DCAF16, DCBLD2, DHRS2, DHTKD1, DIRAS3, DKK1,
DNAAF2, DSG1, DYNC1I2, DYNLT2, EAPP, EEF2, EGLN2, EIF5B, ENY2, ESRP2, ETV4, FAM3C, FAM50A, FAS, FAT1, FECH, FGFR2, FIBCD1, FRAT2, FRMD6, FXYD7, GAD1, GADD45G, GATA1, GCSH,
GDF15, GFM1, GIMAP2, GNAI1, GPR55, GPR6, GPRC5B, GPRIN3, GRIN2D, GRTP1-AS1, GTF3C5, H1-0, HBB, HBE1, HEPH, HMGN5, HOXA4, HSD17B3, HTR7, ICMT, IFI44, IFIT1, IGLL1, IL10RB, IL19,
IL36B, IL9, IMPDH2, IRF2BP1, IVNS1ABP, JAGN1, KCNQ4, KLF5, KLRC3, LARGE2, LDLRAD4, LILRA3, LMO1, LOC103611081, LOC200772, MAGEB4, MAOA, MARCKS, MASP1, MB21D2, MFAP2, MORC4, MRPS16, MYCL, NAA11,
NANOG, NANP, NCAPG, NEIL3, NETO2, NEXN, NFKBIA, NT5E, OAT, ORM2, PACRG, PAIP2, PAPSS1, PDCD4, PDZD7, PERP, PEX2, PEX3, PFKM, PHLDA1, PIEZO2, PLP1, PLPP2, PLPP3, PML,
PNMA1, POMP, PPP1R36, PRAMENP, PRH2, PRKACB, PRKAG1, PRMT1, PROS1, PYDC1, QARS, RAB40B, RAP1GDS1, RELL1, RHAG, RHNO1, RPL10L, RWDD2A, S100A12, SDCBP, SELENOH, SEMA4A, SEMA4B, SERPINB7, SH3BGRL,
SLC25A1, SLC39A10, SMOC2, SPANXB1, SPRY2, SPRY3, SS18, STAC2, STOML1, STYXL2, SURF2, SWAP70, TBC1D9, TCAF1, TENT4A, TIGD4, TIPARP, TMC8, TMEM26, TP53INP1, TRDN, TRIM21, TRMT112, TSPAN13, TTK,
TYMSOS, UBA5, UBB, VAT1, WDR55, WNT16, WWTR1, YBX3, ZDHHC12, ZDHHC20, ZNF385A, ZNF669
